# GSE108413 Ctrl-vs-Cytokines Hs Islet

Organism: Homo sapiens
Source: Enrichr library Diabetes Perturbations GEO 2022
Set type: genes differentially expressed in disease samples or models against controls
Resource: https://appyters.maayanlab.cloud/#/Gene_Expression_T2D_Signatures

Up-regulated or higher (199):
ADGRB1, ADGRG7, ADORA1, ADRA2C, AFM, AGT, AJAP1, AMY2A, ANKRD34B, ANO3, ANPEP, APCS, APLN, AQP1, AQP12B, AQP2, AQP8, ARHGEF15, ARSH, ASPN, ATP12A, BAAT, BANF2, BCL6B, BTBD16,
BTNL8, C6, CAPN12, CARTPT, CASKIN1, CD163L1, CD177, CD93, CDH4, CDH5, CEACAM18, CEACAM4, CEL, CELA3A, CELA3B, CHRM2, CHRNB3, CIMAP1C, CLCNKB, CLDN5, CLEC14A, CLPS, CLUL1, CNTNAP4, COL11A1,
COMP, CORO7-PAM16, CPLX3, CRABP1, CRCT1, CRISP3, CST5, CUX2, CUZD1, CXCR4, CYP4X1, DOK5, DPT, ECSCR, EPHA6, ERG, ERP27, ESAM, ESM1, EYA2, FAM178B, FAXDC2, FMO1, FNDC11, FRZB,
GALNT16, GDF10, GIPC3, GP1BB, GUCA1C, GUCA2B, GUCY2D, HLA-DRB5, HMGCS2, HPD, HS3ST4, HSPA12B, HTR1E, HTR3A, HTRA1, IGSF23, INHA, INSRR, IRS4, KCNJ1, KISS1R, KREMEN2, KRT40, KRT75, KRTAP1-1,
LAMP5, LDHC, LRRC17, MASP1, MCAM, MCIDAS, MGP, MMP11, MORN5, MYCT1, MYOZ2, NDRG1, NEU4, NHERF4, NMB, NPPB, NPPC, NPSR1, NTN3, NUP210L, ODAM, OR10G4, P2RX1, PADI3, PAMR1,
PARVG, PAX8, PDE6G, PDGFD, PIEZO2, PNCK, PNLIP, PNLIPRP1, POSTN, POU3F1, PPFIA4, PPP1R14A, PRG2, PRR35, PRSS56, PRTN3, PTCHD3, PTPRB, RASD2, RASL12, RBBP8NL, RBP2, RBPJL, RD3, REG3G,
REG4, RERG, RIMBP3C, ROBO4, S1PR1, S1PR5, SCN4B, SCRT1, SEMA5B, SERPINA3, SERPINA4, SERPINA5, SERPINA6, SFRP5, SIGLEC11, SLC17A4, SLC22A31, SLC28A1, SLC3A1, SLC5A9, SLC6A1, SLC6A8, SOX18, SPP1, SPRR3,
SSC4D, SSTR4, SYT8, TBC1D3D, TBC1D3H, TEK, TEKT4, THY1, TIE1, TMEM72, TMPRSS11E, TNFSF12-TNFSF13, TNNI2, TP53TG3D, TREH, TRIM6-TRIM34, TSPAN18, TUBB4A, UGT2B17, VGLL1, VWF, WFIKKN2, WNT11, YPEL1

Down-regulated or lower (214):
IL27, GJA4, TRIM40, BTN3A3, CD274, LYPD5, PLA2G4E, OAS2, RNF213, CPXM1, CXCL1, NLRC5, PTAFR, FCGR1A, HCAR2, CSF3, XIRP1, IL6, DEFB4B, CXCL8, SAMHD1, ETV7, TNFSF18, KCNA1, UBD,
SERPINB4, XAF1, NEIL3, TNFRSF6B, EBI3, TNFSF14, HTR7, IL18R1, OAS3, SLC15A3, KLHDC7B, IL18BP, TNFSF13B, GBP4, SAA2-SAA4, TAP2, UBE2L6, OR2I1, PDCD1LG2, CD74, APOL4, HAPLN3, CASP1, LGALS13, GAD1,
LRRC15, IDO1, MMP13, RUFY4, CR1L, CXCL9, SOCS1, LAMP3, STAT1, ACOD1, IFIT1B, CXCL11, ANKRD22, BATF3, ISG15, MLKL, CIMAP1B, IRF1, SNCAIP, TRIM31, BIRC3, GBP6, ERAP2, TNFAIP6, HLA-DRA,
GBP1, NOD2, HORMAD1, IL1A, IL7, PSMB9, C1S, CCL8, PAQR9, SAA2, CX3CL1, MNDA, CMPK2, STX11, APOL2, CASP5, CSAG3, DDX60, NOS2, WFDC5, LRRC37A, MKX, CD38, CHI3L2, MYEOV,
SLC26A4, RSAD2, SAA1, RAMP3, LAP3, VWA3B, HLA-DMA, ICAM1, CIITA, BST2, GBP7, AIM2, HLA-DPA1, HLA-DQB2, IFIT3, GBP5, IRF8, HLA-DMB, SAA4, CCL25, CXCL3, ACKR4, HLA-DOA, HLA-DOB, CXCL14,
IL36G, SAMD9L, APBB1IP, IFITM1, NAT8, SIGLEC1, CXCL5, OASL, ADGRL3, ISG20, MUC16, BMP3, IDO2, APOL3, IFIT2, TYMP, C8B, MMP3, CCL5, SERPINB3, OPALIN, GSTT2, S100A9, HDC, C9,
FRMD3, RSPO3, CCL7, TAP1, GBP2, CXCL10, FBXO39, CYP24A1, BATF2, GSDMC, GBP3, SECTM1, HCAR3, KRT6B, SP110, BPIFA1, PI3, C1R, PARP14, SERPINB7, ICAM4, HLA-DQA2, CFHR3, GTSF1, ART3,
IFI30, KRT6A, IFI6, CD7, CEACAM21, IFI27, PLA1A, HLA-DPB1, CCL22, TBC1D3C, SMTNL1, APOL6, EXOC3L4, WDR49, NCF1, IL33, TRIM15, CTSS, JAK2, KRT39, AQP9, SLC6A14, GALNT9, RARRES1, OAS1,
PGLYRP4, IFI44L, TRIM10, VGLL2, HLA-DRB3, APOL1, GJB7, IL24, TBX21, S100A8, HSFX2, PLN, EPSTI1, KRT6C

Study: GSE108413
